LJP006 LNCAP 24H-BMS-387032-0.37
Homo sapiens, Enrichr library LINCS L1000 Chem Pert

Set type: genes differentially expressed after treatment with a drug or compound
Resource: https://clue.io/

Up-regulated or higher (122):
- EGR1 (early growth response 1)
- FOXO1 (forkhead box O1)
- HLA-DQA1 (major histocompatibility complex, class II, DQ alpha 1)
- AIF1 (allograft inflammatory factor 1)
- YTHDF1 (YTH N6-methyladenosine RNA binding protein F1)
- IFI27 (interferon alpha inducible protein 27)
- RBP1 (retinol binding protein 1)
- TENT5A (terminal nucleotidyltransferase 5A)
- PAEP (progestagen associated endometrial protein)
- FCER1G (Fc epsilon receptor Ig)
- FN1 (fibronectin 1)
- LGALS8 (galectin 8)
- SNN (stannin)
- EEF1D (eukaryotic translation elongation factor 1 delta)
- ESR1 (estrogen receptor 1)
- CXCL8 (C-X-C motif chemokine ligand 8)
- LY86 (lymphocyte antigen 86)
- LDOC1 (LDOC1 regulator of NFKB signaling)
- CYTIP (cytohesin 1 interacting protein)
- PER2 (period circadian regulator 2)
- SPINK2 (serine peptidase inhibitor Kazal type 2)
- IER5 (immediate early response 5)
- GAB2 (GRB2 associated binding protein 2)
- AP3S1 (adaptor related protein complex 3 subunit sigma 1)
- PLEKHF2 (pleckstrin homology and FYVE domain containing 2)
- MICB (MHC class I polypeptide-related sequence B)
- BBOX1 (gamma-butyrobetaine hydroxylase 1)
- FOLR1 (folate receptor alpha)
- GADD45A (growth arrest and DNA damage inducible alpha)
- PPP1R16B (protein phosphatase 1 regulatory subunit 16B)
- SESN1 (sestrin 1)
- ZFP36L1 (ZFP36 like 1 zinc finger CCCH-type)
- MT1E (metallothionein 1E)
- XIST (X inactive specific transcript)
- QPCT (glutaminyl-peptide cyclotransferase)
- HLA-DQB1 (major histocompatibility complex, class II, DQ beta 1)
- HOXB6 (homeobox B6)
- RALGDS (ral guanine nucleotide dissociation stimulator)
- EPAS1 (endothelial PAS domain protein 1)
- CA2 (carbonic anhydrase 2)
- GSTP1 (glutathione S-transferase pi 1)
- WT1 (WT1 transcription factor)
- PDGFC (platelet derived growth factor C)
- ELANE (elastase, neutrophil expressed)
- RNASE1 (ribonuclease A family member 1, pancreatic)
- ENPP2 (ectonucleotide pyrophosphatase/phosphodiesterase 2)
- ALDH5A1 (aldehyde dehydrogenase 5 family member A1)
- IDS (iduronate 2-sulfatase)
- MINDY1 (MINDY lysine 48 deubiquitinase 1)
- AKAP8 (A-kinase anchoring protein 8)
- NPIPB3 (nuclear pore complex interacting protein family member B3)
- HOXB2 (homeobox B2)
- ALOX5 (arachidonate 5-lipoxygenase)
- ARL4C (ARF like GTPase 4C)
- IKZF1 (IKAROS family zinc finger 1)
- CD86 (CD86 molecule)
- IGFBP2 (insulin like growth factor binding protein 2)
- VAMP8 (vesicle associated membrane protein 8)
- TIGAR (TP53 induced glycolysis regulatory phosphatase)
- CHI3L1 (chitinase 3 like 1)
- SCGB2A1 (secretoglobin family 2A member 1)
- ZMAT3 (zinc finger matrin-type 3)
- CDC42 (cell division cycle 42)
- FTH1 (ferritin heavy chain 1)
- NFIL3 (nuclear factor, interleukin 3 regulated)
- MDM2 (MDM2 proto-oncogene)
- CRABP2 (cellular retinoic acid binding protein 2)
- HMOX1 (heme oxygenase 1)
- PTGS1 (prostaglandin-endoperoxide synthase 1)
- CD14 (CD14 molecule)
- STK17A (serine/threonine kinase 17a)
- CD52 (CD52 molecule)
- TYROBP (transmembrane immune signaling adaptor TYROBP)
- DENND2D (DENN domain containing 2D)
- TNFRSF21 (TNF receptor superfamily member 21)
- TIMP1 (TIMP metallopeptidase inhibitor 1)
- DAB2 (DAB adaptor protein 2)
- IFITM1 (interferon induced transmembrane protein 1)
- RNASET2 (ribonuclease T2)
- DEFA4 (defensin alpha 4)
- GPR183 (G protein-coupled receptor 183)
- ELL2 (elongation factor for RNA polymerase II 2)
- PRKCQ (protein kinase C theta)
- BHLHE41 (basic helix-loop-helix family member e41)
- FOXJ3 (forkhead box J3)
- HS3ST1 (heparan sulfate-glucosamine 3-sulfotransferase 1)
- CYBB (cytochrome b-245 beta chain)
- EMX2 (empty spiracles homeobox 2)
- CPM (carboxypeptidase M)
- RGCC (regulator of cell cycle)
- TRPS1 (transcriptional repressor GATA binding 1)
- SH3BGRL (SH3 domain binding glutamate rich protein like)
- HOPX (HOP homeobox)
- RIOK3 (RIO kinase 3)
- ZNF264 (zinc finger protein 264)
- MBNL2 (muscleblind like splicing regulator 2)
- OSR2 (odd-skipped related transciption factor 2)
- SGK1 (serum/glucocorticoid regulated kinase 1)
- CPB1 (carboxypeptidase B1)
- PTN (pleiotrophin)
- MT1F (metallothionein 1F)
- RAP2C (RAP2C, member of RAS oncogene family)
- CCND2 (cyclin D2)
- C6orf62 (chromosome 6 open reading frame 62)
- CETN2 (centrin 2)
- MXRA7 (matrix remodeling associated 7)
- CDKN1A (cyclin dependent kinase inhibitor 1A)
- AGT (angiotensinogen)
- METRN (meteorin, glial cell differentiation regulator)
- SLC7A7 (solute carrier family 7 member 7)
- CADM1 (cell adhesion molecule 1)
- LGALS2 (galectin 2)
- LYN (LYN proto-oncogene, Src family tyrosine kinase)
- FKBP1A (FKBP prolyl isomerase 1A)
- SH3BGRL3 (SH3 domain binding glutamate rich protein like 3)
- IL13RA1 (interleukin 13 receptor subunit alpha 1)
- CTSB (cathepsin B)
- AREG (amphiregulin)
- SCG5 (secretogranin V)
- CXCL2 (C-X-C motif chemokine ligand 2)
- GSN (gelsolin)
- MBP (myelin basic protein)

Down-regulated or lower (83):
ACAT1 ACLY ADGRG6 AKAP1 AKR1B10 ALCAM ASS1 ATP1B1 BLMH CALR CASP7 CCN3 CCNA2 CCNB2 CCND1 CDC123 CDC20 CDC25A CDC25B CEACAM6 CEBPA CMAHP COL14A1 COMMD3 COMP
CYCS DEPP1 DLK1 ERBB2 ETV1 FXYD3 GCH1 GDI2 GPD1L GPX2 HOXC6 HSPA8 IGKC IGL IKBKE IMPA2 JCHAIN KDELR3 LGR5 LIMCH1 MB MBNL1 MELK MUC5B MYBPC1
MYC NET1 NFIB NKX3-1 NPY1R NRN1 PAN2 PHYH PI3 PIK3C2B PLCB4 PNP PSMG1 S100A7 SCAND1 SEMA3C SIK1 SLC26A2 SNAP25 SOX11 STC2 TFAP2B TIMM17B TMEM100 TMEM97
TOB1 TOP2A TRIB3 TSPAN13 TSPAN8 UAP1 UBE2S XBP1
